Organism: Mus musculus
Source: Enrichr library RNAseq Automatic GEO Signatures Mouse
Set type: genes differentially expressed between conditions of a GEO RNA-seq study

Up-regulated or higher (250):
Siglec1, Clec7a, Ttc39c, Lilrb4a, Me1, Pcx, Retnla, Ddx21, Cd84, Plxnc1, Psd4, Ano7, F10, Slc17a9, Gna15, Wdfy4, Col6a3, H2-Aa, Esyt1, Rnf19b, Il2ra, Col18a1, Socs2, Pigr, Ms4a8a,
Atp6v0a4, Limk2, Rassf2, Rab3il1, Csf2rb, Nlrp1b, Pprc1, Adam9, Slc7a2, Cd48, Gpr68, Coxfa4l3, Lpxn, Clca3a1, Man2a2, Fer1l6, Dna2, Itgae, Fcgr2b, Adam11, Vill, Pik3r6, Slc26a4, Nlrc3, Flt3,
Prkcd, Ccl17, Steap2, Cyth4, Proz, Syt2, Fgd2, Kcnj15, Lrrk2, Pik3r5, Pbld2, Ccl11, Sgpp2, Alg8, Lilrb4b, Flna, Itgax, Sel1l, Stac2, Adam8, Gpr55, Prg2, Rassf4, Naaa, Tfec,
Heatr1, H2-DMa, Ccl8, Mapkapk3, Lrp8, Slc38a1, Il1rl1, Ptpn1, AY761185, Ccl6, C4b, Rasgrp1, Phka1, Kmo, Serpina3g, Nfatc2, Slc39a14, Mmp12, Cd4, Syk, Chil3, Il4i1, Il33, Adra2a, Mmp25,
Clip4, Rasal3, Dok2, Wfdc13, Aldoc, Sesn2, St3gal4, B3gnt7, Chia1, Col6a2, Nckap1l, Tnfrsf9, Irf4, Cracr2a, Ifi30, Padi2, Gm11427, Scin, Bub1b, Jaml, Ern2, Agap2, Ctss, P2ry2, Sh2d2a,
Shmt1, Tmem213, Camk1d, Slc5a1, Il27ra, Clec4a3, Ncf2, Havcr2, Resf1, Nrros, Fut2, Gfpt1, Lap3, Sash3, Slc1a1, Plekhf1, Mrc1, Selp, Gpr35, Itga7, Ptges, Ciita, Olr1, Sbno2, F7,
Malt1, Il4, Mfsd2a, Rragd, Laptm5, Atp10a, Tbxas1, Ptpn7, Sorcs2, Ikzf1, Ptprc, Grap2, Ctps1, Usp33, Baz1a, Zbed4, Fxyd4, Atp6v0d2, Ryr3, Tmem268, Tnfrsf4, Muc5ac, Serpina3n, Septin3, Atp10b,
Elf4, Pde1b, Mgl2, Cyp7b1, Gadd45g, Myo7a, Kynu, Mt2, Col6a5, Sdf2l1, Bin2, Cd44, Ptgs1, Mpeg1, Col14a1, Ctsk, Ch25h, Mmp19, Ackr1, Plbd1, Dapp1, Lrg1, Map3k8, Galnt6, Chi3l1,
Pfkfb2, Edem1, Sh2b2, Prss35, Ms4a6d, Nup153, Tnip3, Kcnab2, Matk, Serpind1, Ccl22, Fcgbp, Tgm1, Slc6a20a, Slamf6, Erlin1, Cyp4f37, Agr2, Gpr176, Tpcn2, Atp11a, Ccr4, Tubb3, Mefv, Clec10a,
Itgb7, Serpina3f, Myo1g, Plaur, Clca1, H2-DMb2, Tnc, Ltbp2, Tep1, Npc2, Alox12e, Ccl9, Tifab, Nek6, Foxred2, Ahcyl2, Loxl4, Ly75, Serpina3h, Mcpt2, Pla2g4c, Ctla4, Hkdc1, Mlec, Sla

Down-regulated or lower (250):
1110002E22Rik, 1110038F14Rik, 5730409E04Rik, Aard, Ackr4, Adamts17, Adipoq, Adm, Akr1c18, Alb, Aldob, Anapc11, Ang4, Angptl7, Apoa1, Apoa4, Arhgap20, Art3, Asgr1, Bnc1, Atn1, Axin2, Bambi, BC029722, Bend5,
Bex1, Bmp10, Brdt, C1qtnf2, Capn11, Casq2, Ccn1, Ccrl2, Cdh2, Cdhr2, Cdhr5, Cdkn1c, Ces2e, Cfd, Chst4, Cilp2, Ckm, Clca4a, Clca4b, Cldn15, Clec14a, Clec2d, Cnrip1, Cntn2, Cox4i2,
Cox7a1, Coxfa4l2, Cpe, Crabp1, Csdc2, Csrp3, Ctxnd1, Cuedc2, Cxcl14, Cxcr4, Cyp4f14, Ddrgk1, Defa23, Defa24, Dennd2b, Dhrs7, Dmtn, Doc2g, Dusp1, Echdc3, Eef1a2, Efna1, Egr1, Endou, Ephx3,
Esm1, Fabp2, Fam162a, Fam162b, Fkbp1a, Fmc1, Fmo6, Fos, Fosb, Foxs1, Fras1, G0s2, Gabarapl1, Galnt13, Gata4, Gimap6, Glrx5, Gm10401, Gm10638, Gm29216, Gm4779, Gng11, Gsdmc2, Gsdmc3, Gsdmc4,
Gstm5, Gucy1a1, Gucy1a2, Guk1, H1f0, H2bc21, Hadh, Hes1, Higd1a, Hlx, Hoxa1, Hoxa2, Hoxa4, Hoxa5, Hoxb5, Ier2, Ier3, Ifitm2, Igf2, Igfbp3, Igfbp5, Igfbp6, Il12a, Il17d, Kcnmb4,
Krt15, Krt20, Krt23, Krtap17-1, Lct, Lmo2, Lrrn4, Lrrc3b, Lypd8, Macroh2a2, Maged2, Magix, Map1lc3a, Mb, Meox1, Mfap2, Mims2, Mlxipl, Mpped2, Mptx2, Mrpl55, Mtarc1, Mtss2, Muc13, Muc17,
Myct1, Myh7, Myl4, Myl7, Mylk3, Myo1a, Myoz2, Ndn, Ndufb10, Ndufb3, Nfix, Nhlrc2, Nkain4, Nkx2-5, Nmnat2, Nox1, Npnt, Nppa, Nppb, Nr2f1, Nr4a1, Nr4a2, Nuak1, Oard1, Palm,
Paqr7, Pde5a, Pdgfrb, Pelo, Pgam2, Phpt1, Pkhd1l1, Plin1, Pnliprp2, Pnma8b, Rbp7, Ppp1r14a, Ppp1r15a, Ppp1r16b, Prdm8, Prickle1, Pttg1, Rbm20, Rcn1, Reg3b, Rex1bd, Rflna, Rgs2, Rnf167, Rpl27a,
Rps15, Rrad, Rxrg, S100a16, Selenow, Sfrp5, Shisa2, Sis, Slc17a7, Sln, Slurp1, Smagp, Smim19, Smpx, Sost, Sox18, Sp6, Spon2, Spry1, Spry2, Stc1, Tbx2, Tfap4, Tff3, Thra,
Thrsp, Tlcd5, Tmem35a, Tnfrsf19, Tnni3, Trim63, Tsc22d1, Tuba1a, Twist2, Ubald2, Ubxn1, Upk1b, Upk3b, Uqcc3, Vangl2, Vil1, Vsnl1, Vwa2, Wfdc1, Wfdc16, Zbed6, Zbtb20, Zfp580, Zg16, Zmat5

Gene set: Resistin Alters Helminth-Infected Lungs GSE60537 1
Study: GSE60537
